# Dali experiment 291

Organism: Mus musculus
Source: LncRNA2Target, expression changes after lncRNA knockdown or overexpression

Genes that go up (2):
- Igfbp5 (insulin-like growth factor binding protein 5)
- Creb3l2 (cAMP responsive element binding protein 3-like 2)
